Gene list: IFNA7
Species: Homo sapiens
Database: Enrichr library LINCS L1000 CRISPR KO Consensus Sigs
Set type: genes differentially expressed after knockdown, knockout, mutation or overexpression of the named gene
Resource: https://maayanlab.cloud/sigcom-lincs/#/Download

Up-regulated or higher (244):
ABCA8, ACKR3, ADAM10, ADGRG6, ADH1B, ADIPOQ, ADIRF, AK4, AKAP12, ALDH8A1, ALDOB, ALOX5AP, AMDHD2, AMOTL2, ANXA3, ANXA4, ANXA6, AQP3, AREG, ARHGEF10, ARPC1B, ARPC5L, ATF3, ATP6V0B, ATP6V0E1,
BAX, BHMT, BLNK, BST2, C1QB, C3, C7, CAMK2N1, CAP1, CAPG, CARMIL1, CASP2, CCL19, CCN1, CD36, CD53, CDH1, CDK9, CDR2, CDV3, CFD, CLEC2B, CLEC3B, CLIC3, CLTB,
COL14A1, CORO1A, COTL1, COX17, CRISPLD2, CRK, CRYAB, CSTA, CTSD, CTSH, CXCL13, CXCL14, CYBA, CYP4B1, DAAM1, DCN, DEFB1, DHRS2, DIO1, DKK1, DMTF1, DSP, DUSP11, DUSP5, EGR1,
EIF2S3, ELF1, ELK3, ELOB, EZR, FABP4, FAM107A, FAP, FERMT2, FEZ1, FOLR1, FOXD1, FSTL3, FTH1, G0S2, GADD45A, GALNT3, GALNT6, GAPDH, GEM, GGA2, GLDC, GNAS, GNG11, GPR137B,
GPRC5A, GPX3, GRB2, HBB, HMOX1, HSD17B2, HSPA1A, HSPB1, HTRA1, IER5, IFI16, IGF2BP3, IGFBP4, IL6ST, IRF8, ITGB2, ITGB4, JMJD6, KANK1, KCNJ15, KLK10, KRT14, KRT15, KRT19, KRT23,
KRT7, KRT8, L1CAM, LAMB1, LIPG, LMO2, LPL, LSM1, LSM5, LXN, LY86, LY96, LYPLA1, MAGEA12, MBD2, MBP, METRN, MFAP5, MGAT2, MGLL, MICB, MT1H, MT1X, MX2, MYOF,
NHERF1, NMI, NNMT, NR3C1, NT5E, OSBPL3, P2RX5, PCOLCE2, PERP, PIEZO2, PLAAT3, PLAC8, PLIN1, PLK1, PNMA1, PODXL, PPM1D, PROM1, PSCA, PTER, PTGER4, PTGES, PTGIS, PURA, PXDC1,
RAB11FIP1, RAB29, RAB8B, RAD23A, RALA, RBM47, RBP4, RCAN1, RGS10, RHBDF2, RIDA, RND3, RNF6, RPL36, RPP38, RPS27L, RUNX1, S100A10, S100A12, S100A8, S100A9, SCGB2A2, SCPEP1, SEC14L1, SERPINA3,
SERPINB2, SH3YL1, SINHCAF, SLC19A2, SLC1A1, SLC25A32, SLC30A1, SLC38A1, SLC39A14, SLC43A3, SLC5A6, SLC6A14, SNAPC1, SORL1, SRPX, STK10, STK17A, SYNGR3, SYT17, TACSTD2, TAGLN, TCN1, TFPI, TGFA, TGFB3,
THBS2, TIMM9, TIMP3, TMEM176B, TMEM243, TMEM70, TNFRSF12A, TNS3, TPD52L2, TPM4, TSPAN13, TUFT1, U2AF1, UCP2, UGCG, UPK3B, VAMP8, WWC1, ZNF706

Down-regulated or lower (241):
CHRM3, TNFAIP2, MPP1, NPY, AQP9, ZNF32, ALDH1A1, TBX3, RAB5B, SIRT3, PRUNE2, RYR1, UNC13B, COL3A1, ITM2A, HMGCS1, TWIST1, MPPED2, TLE4, DMXL2, SALL2, TRIM68, RRM1, TGFBI, LPAR1,
GJA1, ZBTB18, CACNA1D, ATP1A2, ATP8B1, CSE1L, RCBTB2, CDKN2C, MME, SERPINI1, UQCRC1, ALDH1A2, MRTFB, FECH, PDZRN3, MAGED1, NSF, GRB7, ACAT2, PLEKHA5, FANCL, CCNB1, COG5, SRC, LEF1,
COLEC12, KCNJ2, IKBKE, EPHA4, NUDT11, TNNC2, ARPP21, ABCC4, MAP3K5, ELOVL5, LRIG1, MAF, ATP5F1B, CLDN10, FGL2, NELL2, PRR16, IARS2, TUBB2A, FBXW12, DLK1, EPHB2, TRAF5, RELB, SOD2,
PTPRD, PCSK1, SCG5, MAP7, CHI3L1, GLRB, COL4A5, NMU, BASP1, COCH, RRAGA, HSPA8, KIF20A, PPP2R3A, MAOA, FTO, MMP12, DCAF8, DEGS1, BPHL, ATP2A2, COL1A2, RERE, CKAP4, SLC12A2,
NDRG3, RNF167, CLNS1A, CST3, IRS2, FOCAD, GALNT7, KLK2, QKI, MYOT, DNAJC12, OXA1L, PAFAH1B1, MLEC, EIF1AY, TRIB3, SELENOP, BIN1, ECI2, CDC45, RNF41, ZDHHC6, FADS2, LDB3, CYTL1,
TMSB15A, CPE, NDP, ADCY2, WNT5A, COL9A2, CA11, SLC44A4, SNAP25, AGR2, CHN1, WDR7, WNT5B, GSTA4, CD40, ZNF302, SSPN, TCEAL9, A2M, NUMA1, ANO10, STEAP1, DHCR7, PCP4, RPS6KC1,
KLK3, SLC6A8, UGP2, PSD3, ACACA, SUOX, HAUS2, TAL1, WT1, SLC7A8, MMP7, PLAGL1, CS, NAP1L2, NTS, CKB, PAEP, PKM, TM6SF1, SUSD4, EFHC2, RALB, GUCY1B1, HYOU1, PIN1,
FBN2, CADPS2, CARTPT, AMACR, UQCRC2, ESYT1, DCLK1, ADCY1, COQ8A, FGF13, RANBP1, PRR11, CYP39A1, CSTF2T, NVL, PMEPA1, AGTR1, PTP4A3, CHST1, SSBP2, PLA2G7, GSTT1, F13A1, MYL1, ANP32A,
CXCL5, SETMAR, ENDOD1, TARP, PDE4D, PDZK1IP1, INPP5A, ZNF721, CRYM, TTN, NTRK2, MIA3, RPS4Y1, ATP8A1, MYBPC2, PGAP3, LGR5, ZNF160, SLC4A4, SELENBP1, CPB1, PRKACB, AKR1C3, ADGRL3, ACTA1,
ABCF1, LOXL1, PAK1, NR3C2, RAMP1, PPP3CB, DHCR24, PON2, PCCA, CYP1B1, NEFM, AIDA, POLR2I, PPP3CA, PIGR, ATXN1
